CPC012 PC3 24H-ossk 645668-10.0
Homo sapiens, Enrichr library LINCS L1000 Chem Pert

Set type: genes differentially expressed after treatment with a drug or compound
Resource: https://clue.io/

Up-regulated or higher (35):
- ACTL6B (actin like 6B)
- ANKRD12 (ankyrin repeat domain 12)
- APEH (acylaminoacyl-peptide hydrolase)
- ASIC2 (acid sensing ion channel subunit 2)
- BRD3OS (BRD3 opposite strand)
- CACNA1I (calcium voltage-gated channel subunit alpha1 I)
- CAPRIN1 (cell cycle associated protein 1)
- CASKIN2 (CASK interacting protein 2)
- CASP10 (caspase 10)
- CD81 (CD81 molecule)
- CDK10 (cyclin dependent kinase 10)
- CLN3 (CLN3 lysosomal/endosomal transmembrane protein, battenin)
- CLU (clusterin)
- CRYZ (crystallin zeta)
- DMP1 (dentin matrix acidic phosphoprotein 1)
- ECEL1 (endothelin converting enzyme like 1)
- EP300 (EP300 lysine acetyltransferase)
- ESR1 (estrogen receptor 1)
- GFAP (glial fibrillary acidic protein)
- HEMK1 (HemK methyltransferase 1, mitochondrial release factors N(5)-glutamine)
- IFNGR1 (interferon gamma receptor 1)
- MAP2K2 (mitogen-activated protein kinase kinase 2)
- MEIS3P1 (Meis homeobox 3 pseudogene 1)
- MIA2 (MIA SH3 domain ER export factor 2)
- MT1G (metallothionein 1G)
- MTMR7 (myotubularin related protein 7)
- NBR1 (NBR1 autophagy cargo receptor)
- NCR3 (natural cytotoxicity triggering receptor 3)
- OLFML2B (olfactomedin like 2B)
- P4HA2 (prolyl 4-hydroxylase subunit alpha 2)
- PPIL2 (peptidylprolyl isomerase like 2)
- PTK2B (protein tyrosine kinase 2 beta)
- RETREG2 (reticulophagy regulator family member 2)
- SMC1A (structural maintenance of chromosomes 1A)
- ZNF148 (zinc finger protein 148)

Down-regulated or lower (13):
ALDH9A1 ALDOA CCNC CDV3 CHML CLEC1B CLINT1 CPNE6 DDR1 ITGB5 LYRM1 MVB12B SNTB2
